# fluocinonide-3414

Organism: Homo sapiens
Source: Harmonizome dataset CMAP Signatures of Differentially Expressed Genes for Small Molecules
Set type: small molecule perturbation
Association: gene-small molecule associations by differential expression of gene following small molecule perturbation
Measurement: gene expression by microarray

Increased expression (98):
A2M, ADAP1, APBB2, APLP2, APOBEC2, ARID5A, ARL4C, ASAP3, B4GALT1, BBS9, BLZF1, BTBD7, C22orf46P, CACFD1, CAMK2B, CASP1, CCDC134, CCDC85C, CDH6, CLBA1, CSF1, CTDSPL, DIO2, DLC1, DNAJB5,
DOC2A, DUSP2, EML1, EMSY, EVA1B, FAM120C, FKBP8, FOXN2, GNRHR, GREB1, GSTA4, HLA-C, HR, HSPG2, ICAM1, IRS2, ITPK1, JAKMIP2, JCAD, KCNQ3, LAMC2, LMAN1, LPCAT4, MDM2, MICAL2,
MINK1, MYOF, NKX3-2, NLRX1, NTRK2, OTUD7B, PACS1, PARD3, PDE9A, PMS2P3, POLL, POLR2J4, POPDC3, POU2F2, PPFIA3, PRKAR1B, PSG6, PTGS1, RAB6A, RASAL2, REM1, RGS14, RNF43, RUNDC3B, RYR2,
SCAMP1, SEMA3F, SERPINF1, STK11, STK17A, SUGP2, TADA2A, TAFAZZIN, TBX19, TGM2, TLE4, TOP3B, TPK1, TREX1, UNC119, VPS13D, VPS50, ZMIZ2, ZNF419, ZNF552, ZNF771, ZNF816, ZSCAN18

Decreased expression (97):
IGSF1, ZNF480, SLC20A2, ARRB1, SUV39H2, NFE2L3, RNF123, PSME3IP1, SLC25A22, GNA12, ATG16L1, SMAD7, SLC38A12, MRPL52, ZNF189, STAG3L4, MYO1D, ZNF134, ARMC6, ERCC6L, LOC730101, VPS54, CHMP7, EPPK1, PIGA,
RBL1, DHX35, GDAP1, ATAD5, TRAIP, TIMM50, DVL1, GMIP, TMA16, PRRG2, DSN1, LRIG1, PLCXD1, SMPD2, MAGEH1, KREMEN2, GARRE1, NR1H2, STARD13, NDRG4, JUNB, VPS39, GUCY1B2, TAGLN, ATAD2B,
KRT13, RAC3, CDK3, ZSCAN26, ZNF675, TPST2, TRMT2A, WDR76, GLCE, TTC17, GINS4, BCORL1, CASP3, ANXA1, BTBD2, EAF2, PACSIN3, CALCOCO1, PTDSS2, HERC6, WDR19, MGC12488, HGSNAT, GTPBP6, PELP1,
PNKP, VEGFC, ANAPC2, GLS2, ZCCHC2, H2BC4, PSKH1, CUEDC1, HIRA, EPN3, IFT70A, SRD5A3, ZBTB3, ACTR8, KPTN, ZNF652, TRAPPC13, PCDHB3, GBP2, MON1B, RNF31, MAGI1
